Set: CPC006 HCC515 6H-BRD-K79382620-11.1
Species: Homo sapiens
Database: Enrichr library LINCS L1000 Chem Pert
Set type: genes differentially expressed after treatment with a drug or compound
Resource: https://clue.io/

Up-regulated or higher (36):
- AAK1 (AP2 associated kinase 1)
- ABI2 (abl interactor 2)
- AKR1C3 (aldo-keto reductase family 1 member C3)
- AKR7A3 (aldo-keto reductase family 7 member A3)
- ANK1 (ankyrin 1)
- ANXA11 (annexin A11)
- AQP1 (aquaporin 1 (Colton blood group))
- ARID5B (AT-rich interaction domain 5B)
- CDC20 (cell division cycle 20)
- CERS4 (ceramide synthase 4)
- CLDN7 (claudin 7)
- CPNE6 (copine 6)
- CRB1 (crumbs cell polarity complex component 1)
- DBP (D-box binding PAR bZIP transcription factor)
- DHRS7 (dehydrogenase/reductase 7)
- EIF4B (eukaryotic translation initiation factor 4B)
- ELOC (elongin C)
- EPB41L2 (erythrocyte membrane protein band 4.1 like 2)
- EXO5 (exonuclease 5)
- FUBP1 (far upstream element binding protein 1)
- FZD3 (frizzled class receptor 3)
- GORASP2 (golgi reassembly stacking protein 2)
- ID4 (inhibitor of DNA binding 4)
- ITGA2 (integrin subunit alpha 2)
- ITGB5 (integrin subunit beta 5)
- KCND3 (potassium voltage-gated channel subfamily D member 3)
- LEPR (leptin receptor)
- LHCGR (luteinizing hormone/choriogonadotropin receptor)
- MAP7D3 (MAP7 domain containing 3)
- OGT (O-linked N-acetylglucosamine (GlcNAc) transferase)
- PHKB (phosphorylase kinase regulatory subunit beta)
- POLR1C (RNA polymerase I and III subunit C)
- PTPRF (protein tyrosine phosphatase receptor type F)
- RAP1GAP (RAP1 GTPase activating protein)
- SYK (spleen associated tyrosine kinase)
- UGCG (UDP-glucose ceramide glucosyltransferase)

Down-regulated or lower (16):
- ASIC2 (acid sensing ion channel subunit 2)
- AURKA (aurora kinase A)
- B4GALT7 (beta-1,4-galactosyltransferase 7)
- DHRS2 (dehydrogenase/reductase 2)
- DR1 (down-regulator of transcription 1)
- DYRK1B (dual specificity tyrosine phosphorylation regulated kinase 1B)
- FOXG1 (forkhead box G1)
- FRZB (frizzled related protein)
- FZD9 (frizzled class receptor 9)
- HADH (hydroxyacyl-CoA dehydrogenase)
- NRTN (neurturin)
- OR10J1 (olfactory receptor family 10 subfamily J member 1)
- PTPRJ (protein tyrosine phosphatase receptor type J)
- SOX4 (SRY-box transcription factor 4)
- TM4SF1 (transmembrane 4 L six family member 1)
- TP53BP1 (tumor protein p53 binding protein 1)
